Gene list: BRD-A19500257_geldanamycin_MCF10A_3_h_0.12_um
Species: Homo sapiens
Database: Harmonizome dataset LINCS L1000 CMAP Signatures of Differentially Expressed Genes for Small Molecules
Set type: small molecule perturbation
Association: gene-small molecule associations by differential expression of gene following small molecule perturbation
Measurement: gene expression by L1000 assay

Increased expression (107):
- 1060P11.3
- ANXA10 (annexin A10)
- ANXA3 (annexin A3)
- ARMCX3 (armadillo repeat containing X-linked 3)
- ARMCX6 (armadillo repeat containing X-linked 6)
- BAG3 (BAG cochaperone 3)
- BEX1 (brain expressed X-linked 1)
- BEX3 (brain expressed X-linked 3)
- CACYBP (calcyclin binding protein)
- CAPN6 (calpain 6)
- CD83 (CD83 molecule)
- CDC42 (cell division cycle 42)
- CDK2AP2 (cyclin dependent kinase 2 associated protein 2)
- CHI3L2 (chitinase 3 like 2)
- CHORDC1 (cysteine and histidine rich domain containing 1)
- CLEC2B (C-type lectin domain family 2 member B)
- COL5A2 (collagen type V alpha 2 chain)
- CPS1 (carbamoyl-phosphate synthase 1)
- CRELD2 (CRELD disulfide isomerase 2)
- CXCL5 (C-X-C motif chemokine ligand 5)
- CYTIP (cytohesin 1 interacting protein)
- DDIT3 (DNA damage inducible transcript 3)
- DNAJA1 (DnaJ heat shock protein family (Hsp40) member A1)
- DNAJB1 (DnaJ heat shock protein family (Hsp40) member B1)
- DNAJB2 (DnaJ heat shock protein family (Hsp40) member B2)
- DNAJB9 (DnaJ heat shock protein family (Hsp40) member B9)
- EXOSC4 (exosome component 4)
- FKBP11 (FKBP prolyl isomerase 11)
- FOLR1 (folate receptor alpha)
- HERPUD1 (homocysteine inducible ER protein with ubiquitin like domain 1)
- HMGCS1 (3-hydroxy-3-methylglutaryl-CoA synthase 1)
- HMOX1 (heme oxygenase 1)
- HSP90AA1 (heat shock protein 90 alpha family class A member 1)
- HSP90B1 (heat shock protein 90 beta family member 1)
- HSPA1A (heat shock protein family A (Hsp70) member 1A)
- HSPA2 (heat shock protein family A (Hsp70) member 2)
- HSPA4L (heat shock protein family A (Hsp70) member 4 like)
- HSPA5 (heat shock protein family A (Hsp70) member 5)
- HSPA6 (heat shock protein family A (Hsp70) member 6)
- HSPA8 (heat shock protein family A (Hsp70) member 8)
- HSPB1 (heat shock protein family B (small) member 1)
- HSPH1 (heat shock protein family H (Hsp110) member 1)
- IER5 (immediate early response 5)
- IFI6 (interferon alpha inducible protein 6)
- IGHD (immunoglobulin heavy constant delta)
- IGHMBP2 (immunoglobulin mu DNA binding protein 2)
- IGKC (immunoglobulin kappa constant)
- IGKV1-5 (immunoglobulin kappa variable 1-5)
- IGKV3-20 (immunoglobulin kappa variable 3-20)
- IGKV4-1 (immunoglobulin kappa variable 4-1)
- ITPRID2 (ITPR interacting domain containing 2)
- JCHAIN (joining chain of multimeric IgA and IgM)
- JMJD6 (jumonji domain containing 6, arginine demethylase and lysine hydroxylase)
- KCNJ16 (potassium inwardly rectifying channel subfamily J member 16)
- LAMP3 (lysosome associated membrane protein 3)
- LAPTM4B (lysosomal protein transmembrane 4 beta)
- LIMCH1 (LIM and calponin homology domains 1)
- MANF (mesencephalic astrocyte derived neurotrophic factor)
- MAOB (monoamine oxidase B)
- MAP1LC3B (microtubule associated protein 1 light chain 3 beta)
- MARCKS (myristoylated alanine rich protein kinase C substrate)
- MATN2 (matrilin 2)
- MLLT11 (MLLT11 transcription factor 7 cofactor)
- MMP12 (matrix metallopeptidase 12)
- MT1E (metallothionein 1E)
- NELL2 (neural EGFL like 2)
- NRBF2 (nuclear receptor binding factor 2)
- OLFM1 (olfactomedin 1)
- P4HA2 (prolyl 4-hydroxylase subunit alpha 2)
- PAPSS2 (3'-phosphoadenosine 5'-phosphosulfate synthase 2)
- PBX1 (PBX homeobox 1)
- PDZD2 (PDZ domain containing 2)
- PLOD2 (procollagen-lysine,2-oxoglutarate 5-dioxygenase 2)
- PRAME (PRAME nuclear receptor transcriptional regulator)
- PTP4A3 (protein tyrosine phosphatase 4A3)
- QPRT (quinolinate phosphoribosyltransferase)
- RAD9A (RAD9 checkpoint clamp component A)
- RAPGEF2 (Rap guanine nucleotide exchange factor 2)
- RPL39L (ribosomal protein L39 like)
- RPS4Y1 (ribosomal protein S4 Y-linked 1)
- RYR1 (ryanodine receptor 1)
- SCG5 (secretogranin V)
- SDF2L1 (stromal cell derived factor 2 like 1)
- SELENOW (selenoprotein W)
- SERPINH1 (serpin family H member 1)
- SEZ6L2 (seizure related 6 homolog like 2)
- SFTPC (surfactant protein C)
- SLPI (secretory leukocyte peptidase inhibitor)
- SPATS2L (spermatogenesis associated serine rich 2 like)
- SPEN (spen family transcriptional repressor)
- SPINK1 (serine peptidase inhibitor Kazal type 1)
- SPR (sepiapterin reductase)
- STIP1 (stress induced phosphoprotein 1)
- TCEAL9 (transcription elongation factor A like 9)
- TCF4 (transcription factor 4)
- TGFBI (transforming growth factor beta induced)
- TMEM45A (transmembrane protein 45A)
- TMEM97 (transmembrane protein 97)
- TNNT1 (troponin T1, slow skeletal type)
- TRIP6 (thyroid hormone receptor interactor 6)
- TRPS1 (transcriptional repressor GATA binding 1)
- TSPAN13 (tetraspanin 13)
- TSPYL5 (TSPY like 5)
- UCHL1 (ubiquitin C-terminal hydrolase L1)
- WARS1 (tryptophanyl-tRNA synthetase 1)
- XIST (X inactive specific transcript)
- ZC3HAV1 (zinc finger CCCH-type containing, antiviral 1)

Decreased expression (128):
CCN1, GULP1, PLN, CDKN2A, CHRDL1, MT1X, RIPOR2, CSTA, DLC1, TACC2, GDF15, SLC26A2, EPCAM, CEACAM1, NFIL3, DCLK1, FOSB, EGR3, ADIPOQ, PDGFA, TM4SF1, LRRC17, AKR1B10, MAFF, FKBP5,
DUSP6, ELK3, EREG, NR4A2, CSGALNACT1, MT2A, CD36, ACTG2, TMEM158, ZFP36, HEATR1, TNFAIP3, FOSL1, CNN1, ADRB2, TF, TMX4, MAP4K4, SPRY4, KLF6, NFKBIA, SCNN1A, CD74, JAG1, AREG,
ZFP36L2, SFRP1, F2RL1, SERPINE2, S100A9, IER3, NID1, ALDH1A3, CFD, EGR2, TFF1, HBB, H2AX, LMOD1, MYH11, DDIT4, WEE1, DCN, DUSP1, MX2, TPSAB1, ISG20, SOX11, S100A8, NOP56,
SORL1, HES1, DDX3Y, ADH1B, RGS1, PHLDA1, TSPAN8, LIF, AGTR1, EGR1, DUSP4, TXNIP, MYC, TNC, SYNGR1, KCNN4, TIPARP, TOX3, TGIF1, PCNA, SERPINE1, VCAN, SORBS2, GADD45A, IER2,
CD200, PLA2G2A, HMGA2, PHLDA2, GEM, PLAT, ITGA6, JADE2, KLF9, KANK1, SLC14A1, RRS1, CCN2, GRB14, KLF2, OSBPL10, IGFBP7, STC1, SOX9, ERAP2, SINHCAF, F3, MAB21L2, CA12, TSC22D3,
LGALS3BP, KDM5D, P2RX5
